Organism: Homo sapiens
Source: Enrichr library LINCS L1000 Chem Pert
Set type: genes differentially expressed after treatment with a drug or compound
Resource: https://clue.io/

Up-regulated or higher (70):
- AAK1 (AP2 associated kinase 1)
- AKR7A3 (aldo-keto reductase family 7 member A3)
- AOX1 (aldehyde oxidase 1)
- APOA1 (apolipoprotein A1)
- ATP6V0A2 (ATPase H+ transporting V0 subunit a2)
- ATP6V0C (ATPase H+ transporting V0 subunit c)
- BCKDK (branched chain keto acid dehydrogenase kinase)
- BCL10 (BCL10 immune signaling adaptor)
- C11orf58 (chromosome 11 open reading frame 58)
- C6orf62 (chromosome 6 open reading frame 62)
- CAPRIN2 (caprin family member 2)
- CCZ1 (CCZ1 vacuolar protein trafficking and biogenesis associated)
- CD55 (CD55 molecule (Cromer blood group))
- CDK19 (cyclin dependent kinase 19)
- CEP72 (centrosomal protein 72)
- CHL1 (cell adhesion molecule L1 like)
- CHMP1B (charged multivesicular body protein 1B)
- CIB2 (calcium and integrin binding family member 2)
- CLIC1 (CLIC family member 1)
- COLEC11 (collectin subfamily member 11)
- COX7C (cytochrome c oxidase subunit 7C)
- CRY2 (cryptochrome circadian regulator 2)
- DNASE2 (deoxyribonuclease 2, lysosomal)
- DNTTIP2 (deoxynucleotidyltransferase terminal interacting protein 2)
- DOCK6 (dedicator of cytokinesis 6)
- EHD1 (EH domain containing 1)
- EID1 (EP300 interacting inhibitor of differentiation 1)
- EIF4B (eukaryotic translation initiation factor 4B)
- ELOC (elongin C)
- ESR1 (estrogen receptor 1)
- EXTL1 (exostosin like glycosyltransferase 1)
- FAM50B (family with sequence similarity 50 member B)
- FBXL8 (F-box and leucine rich repeat protein 8)
- FEN1 (flap structure-specific endonuclease 1)
- GAR1 (GAR1 ribonucleoprotein)
- GLIPR1 (GLI pathogenesis related 1)
- GOLGB1 (golgin B1)
- GORASP2 (golgi reassembly stacking protein 2)
- GP2 (glycoprotein 2)
- GPAA1 (glycosylphosphatidylinositol anchor attachment 1)
- GRIK5 (glutamate ionotropic receptor kainate type subunit 5)
- HLA-DMA (major histocompatibility complex, class II, DM alpha)
- HMGCS1 (3-hydroxy-3-methylglutaryl-CoA synthase 1)
- IGF2R (insulin like growth factor 2 receptor)
- LAMB4 (laminin subunit beta 4)
- LDHA (lactate dehydrogenase A)
- LDLRAP1 (low density lipoprotein receptor adaptor protein 1)
- LIMCH1 (LIM and calponin homology domains 1)
- LINC01565 (long independently transcribed non-coding RNA 1565)
- MAPKBP1 (mitogen-activated protein kinase binding protein 1)
- MRPL24 (mitochondrial ribosomal protein L24)
- NPAS1 (neuronal PAS domain protein 1)
- NR3C1 (nuclear receptor subfamily 3 group C member 1)
- NR3C2 (nuclear receptor subfamily 3 group C member 2)
- NUDT7 (nudix hydrolase 7)
- OGT (O-linked N-acetylglucosamine (GlcNAc) transferase)
- OPRM1 (opioid receptor mu 1)
- PLEKHH3 (pleckstrin homology, MyTH4 and FERM domain containing H3)
- PLEKHJ1 (pleckstrin homology domain containing J1)
- PPIB (peptidylprolyl isomerase B)
- PPID (peptidylprolyl isomerase D)
- PSORS1C2 (psoriasis susceptibility 1 candidate 2)
- RETREG2 (reticulophagy regulator family member 2)
- RFNG (RFNG O-fucosylpeptide 3-beta-N-acetylglucosaminyltransferase)
- RREB1 (ras responsive element binding protein 1)
- RRN3 (RNA polymerase I transcription factor RRN3)
- SASH3 (SAM and SH3 domain containing 3)
- SLC5A6 (solute carrier family 5 member 6)
- TAF1D (TATA-box binding protein associated factor, RNA polymerase I subunit D)
- TMT1A (thiol methyltransferase 1A)

Down-regulated or lower (141):
AASS ABCA1 ABCA6 ABCC3 ABCD2 ADAM23 AICDA AKAP13 AKR1B1 AMDHD2 ANGPTL2 ANXA5 AP3S2 APOBEC3G AQP1 ARHGAP25 ARHGAP28 ARID5B ARIH2 ARSD ASMTL-AS1 ASPN ATF2 ATP2B3 ATP2B4
ATP2C1 AUP1 BCLAF1 BICD2 C11orf71 CAD CALY CAPG CARMIL1 CASP10 CCDC30 CCL25 CCR9 CD4 CD6 CDC14B CDC40 CELF2 CEP85 CHTOP CLEC4M CMAS COL10A1 COL19A1 COPS7A
CPN2 CTF1 CTRL CYLD CYSLTR2 DDX19A DDX31 DHX9 DNAI2 DNAJA3 DNMT1 DOK5 DPF2 EDA EGFR ELAC1 ELF5 ENDOU ENPP1 FAM149B1 FASN FBXL12 FDFT1 FN1 FOXC2
FTCD FUCA1 GAPVD1 GATA3 GGCX GNPDA1 GSK3A GYS1 HEMK1 HESX1 HEXIM1 HLA-DRA HROB JADE2 JPT2 KAT6A KBTBD2 KIF14 KIF5C KLF9 KLHL21 LIPA LMX1B LYRM1 MAPKAPK2
MSH6 MVB12B NFIB NNT NPC1 NPR1 NQO2 NR3C1 NRG1 OXA1L PLXDC1 POU5F1P4 PPP1R14B PPP2R5B PPP6R1 PRCP PTK2B RAB3GAP1 RAC2 RECK RFPL2 RPL18 RPN1 SH3BP5 SLC22A1
SLC25A14 SLC30A3 SMNDC1 SORBS3 SQLE SSTR3 STAT3 TASOR TBC1D13 TMCO1 TMEM230 TP53BP1 TWF2 WASHC5 ZNF132 ZNF586

Set: CPC011 HA1E 6H-epirubicin hydrochloride-10.0
